# Ergocalciferol-15 mg/kg in CMC-Rat-Liver-3d

Organism: Rattus norvegicus
Source: Enrichr library DrugMatrix
Set type: genes differentially expressed in rat or human cells and tissues after a compound
Resource: https://ntp.niehs.nih.gov/drugmatrix/

Up-regulated or higher (260):
A2m Abcb11 Abhd2 Acaa2 Acadl Acadvl Acsl4 Adprs Auh Agt Alb Aldh3a2 Aldh6a1 Amfr Apcs Apoa1 Apoa2 Apoa5 Apoc1 Arf4 Arl8b As3mt Aspg Tat Atp1b1
Atp6ap2 Atp6v0b Bach1 Banf1 Bnip3l Bri3 Btg2 Bzw1 C17h6orf62-ps1 C1qbp C1qc C2 C5h1orf50 Ca3 Capn15 Cavin3 Ccl6 Cd302 Cd74 Cdc50a Cdk11bl1 Cdkn1a Cdo1 Cdv3l1 Cert1
CES5 Chac1 Ciapin1 Cipc Cisd1 Clk4 Clp1 Clpx Clu Cnppd1 Col18a1 Commd5 Cpeb4 Cpt1a Ctsl Cxcl1 Cyb5a Cyp1a2 Cyp3a18 Cyp7a1 Dapk1 Ddx27 Decr1 Degs1 Dexi
Dhrs1 Diaph1 Dsp Ece1 Eif2s1 Eif2s2 Eif4a1 Eif5 Emc3 Enc1 Etf1 F10 F5 Fabp7 Fcna Fetub Fh Fkbp5 Fmo3 Fmo5 Fndc3b Fos Ftcd Furin G0s2
G6pc1 Gdf15 Glod5 Glul Gspt1 Hacl1 Herpud1 HIAT1 Hmga2 Hmgn1 Hprt1 Il6r Inhbe Itih4 Itpa Ivns1abp Jade1 Jagn1 Kat2b Kcna2 Kctd6 Klf9 Lamp1 Larp4b Lgals3bp
LOC679725 Lrp1 Lurap1l Mag Mapk6 Marchf6 Mat1a Mat2b Mfsd2a Minpp1 Mrpl43 Mrps31 Mrps35 Mrps5 Mtarc2 Mtss1 Myadm Ndufa3 Ndufa5 Ndufb11 Ndufs2 Nedd4l Nob1 Nop9 Nr1i2
Nrbp2 Nsun2 Ntmt1 Nudt21 Nudt4 Optn Otud4 Pabir1 Pah Pcbp1 Pck1 Pcsk6 Pecr Pfkfb1 Phb2 Pigr Pigu Pkdcc Pkp2 Plbd2 Pnpla2 Pnrc1 Polg2 Popdc2 Ppcs
Ppfibp1 Ppp1r3c Ppp4r3a Prelid1 Prkar2a Proc Psmd2 Pts Pttg1ip Puf60 Pum3 Pxmp2 Pxmp4 Rab29 Rapgef4 Rbm8a Rcl1 Retreg1 Retsat RGD1561181 RGD1563521 Rmnd5a Rnase4 Rnf10 Rnf128
Rnps1 Rpl39 Rpl6 Rps11 Rps3a Rps8 Rraga RT1-Da Rtl8a Sar1b Sdcbp Sds Sephs2 Serpina11 Serpina3n Slc25a25 Slc38a2 Slc40a1 Slco2b1 Smim14 Snw1 Snx5 Sptbn1 Stat2 Stat3
Stt3b Sumo3 Tacr1 Tcp1 Tgoln2 Tmed7 Tmed9 Tmem176a Tmem38b Tns1 Tollip Tomm22 Tpt1 Tsku Txn1 Txnip Tyrobp Uba2 Ube2g2 Ube2j2 Ubl3 Uhrf2 Vdac2 Vegfa Vmp1
Wbp2 Wdr12 Xylb Ybx3 Zeb1 Zfand6 Zfp354a Zfp36 Zfp36l1 Zfp598

Down-regulated or lower (340):
Abat, Abcc2, Abcc6, Abhd14b, Acaa1b, Acadm, Acads, Acly, Acox1, Acox2, Acp2, Acsl1, Acss2, Acy1, Adh1c, Adh4, Adhfe1, Adi1, Adipor2, Agpat2, Agxt2, Ahcy, Ak3, Akr1c14, Akr1d1,
Akr7a3, Alad, Amacr, Ankrd46, Arap1, Arf5, Arhgef19, Asgr1, Asgr2, Atp5f1a, Atp5mf, Atp5pb, Atp5po, Azgp1, Baat, Bckdhb, Bet1, Bsg, C18h18orf32, C1galt1c1, C4bpa, C4bpb, C9, Ca5a, Calm2,
Carhsp1, Cbs, Cebpa, Cept1, Ces1c, Churc1, Cmbl, Cnn3, Comt, Copb2, Copg1, Cops6, Cops9, Copz1, Coq3, Cox5a, Cox7b, Cp, Csrp1, Cth, Ctsc, Cxcl12, Cyp2a2, Cyp2c11, Cyp2c22,
Cyp2c6, Cyp2e1, Cyp3a23-3a1, Cyp3a9, Cyp4f6, Cyp51, Dcxr, Ddc, Depp1, Dhrs3, Dhtkd1, Dmgdh, Dnase1l3, Dnpep, Dpyd, Dpys, Dstn, Ebp, Echs1, Eci3, Ephx1, Ephx2, Esd, Ethe1, Fads1,
Fah, Fahd1, Fasn, Fbp1, Fgb, Fkbp1a, Fmo1, Gamt, Gars1, Gc, Gcgr, Gckr, Gclc, Gclm, Gjb1, Gk, Gls2, Gnmt, Gsta2, Gstm1, Gsta3, Gstt3, Gucy1b2, Haao, Hadh, Hadhb,
Hal, Hao2, Havcr1, Helz2, Hhex, Hibadh, Hikeshi, Hmgcs1, Hoga1, Hp, Hpn, Hrg, Hsd17b10, Hsd17b6, Hsd3b7, Hspa5, Hspa8, Hspb8, Hspe1, Ibsp, Igfbp3, Inmt, Insig2, Kdelr1, Khk,
Klkb1, Kmo, Kynu, Lactb2, Lage3, Lamp2, Lcat, Ldha, Ldhal1, Lias, Lipc, Lman1, Lmbrd1, LOC120101643, LOC498277, Lypla1, Lyve1, Manf, Maob, Map2k5, Masp2, Mdh2, Me1, Mgat1, Mgmt,
Mgst1, Mpc1, Mpst, Mrfap1, Mrpl15, Mrpl16, Mrpl17, Mrpl18, Mrpl27, Mrps16, Mrps23, Msmo1, Mst1, Mvd, Mvk, Ndfip1, Ndufb10, Ndufb5, Ndufb8, Ndufv2, Nedd8, Nfe2l2, Nipsnap1, Nit2, Nme2,
Nnt, Notch2, Nqo1, Nr0b2, Nr1h3, Nr1h4, Nrep, Nsdhl, Nudt7, Oaf, Orm1, Osgin1, Otc, P4hb, Pacc1, Papss2, Pbld1, Pdcd6ip, Pdia3, Pdia4, Pdk2, Pemt, Pfdn5, Pgk1, Pgrmc1,
Pklr, Plaat3, Plg, Pmvk, Pon1, Ppa1, Ppdpf, Ppif, Prdx1, Prdx2, Prdx4, Prodh2, Psma1, Psma4, Psma5, Psmb7, Psmc2, Rab38, Rack1, Raly, Ran, Rbbp7, Rbis, Rbp1, Rcbtb2,
Rdh11, Rdh7, RGD1564906, RGD1565157, RGD1565889, Rida, Rpl10, Rpl10a, Rpl29, Rpl32, Rpl35a, Rps15, Rps17, Rps19, Rps20, Rpsa, Rreb1, S100a16, Sccpdh, Scp2, Sdf4, Sec11a, Selenbp1, Selenof, Selenop,
Septin9, Serpina3c, Serpina3m, Serpind1, Sert1, Sft2d2, Shmt2, Sigmar1, Slc10a1, Slc22a1, Slc25a10, Slc25a3, Slc25a30, Slc27a2, Slc34a2, Slc39a8, Slpi, Smad5, Smpd1, Snrnp27, Sod1, Sparc, Spp2, Sqor, Srd5a1,
Srsf5, Ssna1, Stac3, Steap3, Stmn1, Suclg1, Sult1a1, SULT1C1, Sult1e1, Sult2a1, Swi5, Sypl1, Tbca, Tfrc, Tmbim6, Tmem14c, Tmem150a, Tmem183a, Tmem205, Tmem254, Tmem97, Tram1, Trap1, Tsc22d1, Tst,
Ttn, Tuba1b, Tubb4b, Ugdh, Ugp2, Ugt2b15, Upb1, Uqcrc2, Vkorc1, Vps29, Vtn, Wfdc2, Zfyve21, Znrf1
